# MCF7 THALIDOMIDE 1ΜM 24H

Organism: Homo sapiens
Source: Enrichr library Sciplex Drug Perturbation Signatures 2025
Set type: genes differentially expressed after treatment with a drug or compound
Resource: https://jaspar.elixir.no/

Up-regulated or higher (499):
ABCA5 ABHD11 ABI2 ACTN1 ACTR2 ADGRG1 ADGRL1 ADRM1 AGFG1 AHI1 AHNAK AKAP1 AKAP9 ALCAM ALDH7A1 ALG8 AMBRA1 ANKIB1 ANKRD50 APBB2 AREL1 ARF1 ARHGAP21 ARHGAP32 ARHGAP35
ARID2 ARIH1 ARPC2 ARSD ARTN ATAD2B ATP1B3 ATP2B1 ATP5F1E ATP8B1 ATRNL1 ATXN3 ATXN7 BAZ2B BCCIP BCLAF1 BDP1 BPTF BRD4 BRWD1 BST2 BZW2 CALM1 CALM2 CALR
CAND1 CAP1 CAPZB CAV1 CCDC137 CCDC170 CCDC6 CCND1 CCT5 CDC14A CDC25B CDC37 CDC42 CDC42SE2 CDK19 CDV3 CELSR1 CELSR2 CHCHD3 CHD1 CHD4 CHD9 CHORDC1 CLDN4 CLOCK
CLU CMIP CMTM4 CMTM8 CNNM2 COA1 COG5 COPA COPG2 CORO1C CPEB3 CREBBP CSDE1 CSNK2A2 CTNNBL1 CUEDC1 CXXC5 DAAM1 DAND5 DCAF11 DCAF7 DDX10 DDX24 DDX39B DDX56
DEK DEPDC5 DHRS7 DHX40 DLG1 DLG5 DNAH14 DNAJC15 DNAJC5 DPM2 DSCAM DSPP DST DSTYK DYM DYNLL2 EEF1D EEIG1 EHMT1 EIF2S1 EIF3A EIF3M EIF4B EIF4EBP2 EIF4G1
EIF4G3 EIF5AL1 EIF5B ELAPOR1 ELP4 EMCN ENOX2 ENPP1 EPCAM EPHA4 ERBB4 ERC2 ESR1 ESYT2 EVL EXOC6B FAM168A FANCC FASN FAU FBXO22 FGF13 FNBP1 FOXA1 FREM2
FTSJ3 FUT8 GABPB1 GAPDH GAREM1 GARRE1 GATA3 GBE1 GIGYF2 GLCCI1 GLG1 GLRA3 GNA14 GNAS GOLGA2 GOLGA4 GOLGA8B GOLGB1 GOLM2 GPATCH2L GPHRA GPS2 GREB1 GREB1L GTF3A
GTF3C1 GULP1 H2AX H2AZ2 HDGF HEATR6 HECW2 HMCN1 HMGN1 HMGXB4 HNRNPA2B1 HNRNPR HNRNPU HRNR HS3ST3A1 HSP90AA1 HSP90AB1 HSPA8 HSPB1 HSPD1 HUWE1 ICE2 IFI27 IFI6 IFITM3
IGF1R IGFBP5 ILF2 IMMT INO80D IQANK1 IRF2BPL ISG15 ITFG2 JPT1 JUND KANK1 KANSL1 KAT6B KCNK1 KCTD20 KCTD3 KDELR1 KIDINS220 KIF16B KIF5B KLF12 KLHL4 KMT2A KMT2C
KRI1 KRT18 KTN1 LARP4B LMAN1 LPCAT1 LRBA LRRFIP1 LRRFIP2 LTBP1 MACROD2 MAD1L1 MAMLD1 MAP2K2 MAP3K2 MAPK14 MARCKS MAST4 MAU2 MBD5 MBTPS1 MEIS1 MESD METTL9 MFHAS1
MGP MIB1 MICU1 MIDEAS MMAB MORF4L2 MPG MPHOSPH9 MPP2 MTDH MXD4 MYCBP2 MYO1B MYO9A N4BP1 NAA50 NALF1 NAV2 NBR1 NCAM2 NCKAP1 NCKAP5 NCOR1 NDUFA13 NDUFB9
NEBL NEDD8 NFATC3 NFX1 NIPBL NOL10 NOL8 NPAS3 NPM1 NR2F2 NRAS NRDE2 NRIP1 NUCKS1 NUP153 OSBPL10 OSTM1 PABPC1 PACS1 PAPSS2 PBX1 PCBD2 PCED1B PCNX1 PCNX4
PCYT1A PDCD11 PGCKA1 PGP PGRMC1 PHACTR2 PHF20 PHF21A PICALM PIK3R1 PIK3R4 PKN2 PLCB4 PLEKHB2 PLEKHH2 PLIN3 PLK1 PLSCR1 POGZ POLD3 POTEF PPA1 PPP1CB PPP1R16A PPP4R2
PRDX5 PREX1 PRKAG2 PRKG1 PRKN PRPF38B PRPF40A PRRC2C PSMA6 PSMC5 PSMD6 PSME1 PTBP3 PTMA PTPRE PTPRK PTTG1IP RAB14 RAB22A RAB30 RAB31 RABL6 RACK1 RAD54L2 RALGAPA2
RARS2 RBM8A RDX RERE RERG REST RET RHOC RHOD RNF10 RNF19A RNF216 RNF24 RO60 ROBO1 ROCK1 ROCK2 RPL18 RPL18A RPL23 RPL29 RPL3 RPL5 RPN1 RPS4X
RPS6KA3 S100A10 SAMD1 SBNO1 SCAPER SCD SCYL1 SEC24A SEC62 SEL1L SELENOS SEMA3C SEPTIN11 SERBP1 SERINC3 SERPINA3 SET SETD2 SFPQ SFTPA2 SFXN2 SH3BP5 SH3D19 SHISA5 SLC38A1
SLC7A6 SLCO3A1 SLU7 SMAP1 SMARCC2 SMG1 SMYD3 SNRPB SNRPB2 SOS1 SOS2 SPATA2L SPPL2A SPTSSB SQLE SRFBP1 SRRM2 SSBP1 STAT1 STK4 STMN1 STX16 STX8 STXBP5 SUCO
SUGP2 SULT2B1 SUPT5H SYNE2 SYNJ2BP SYT1 SYT10 SYTL2 TANC2 TANGO6 TANK TAOK1 TARS2 TASOR2 TBC1D12 TBC1D22A TBC1D5 TBX2 TCAIM TCTN3 TFF1 TFPI TGOLN2 THSD4 TIMM29
TK1 TM7SF3 TMBIM6 TMEM164 TMEM9 TMF1 TNFRSF12A TPD52L1 TRAPPC9 TRIM37 TRIO TRIQK TRIR TTI1 TUBA1B UACA UBR5 UGCG USO1 USP3 USP32 USP48 USP8 UTRN VCP
VPS13B VPS8 VRK3 WDR59 WWC2 WWC3 XBP1 XKR6 YIPF2 YTHDF1 YWHAB YY1 ZC3H4 ZFP36L2 ZFX ZHX2 ZKSCAN1 ZMYND8 ZNF148 ZNF217 ZNF280D ZNF292 ZNF609 ZNF75D

Down-regulated or lower (500):
PPIP5K2, MTFMT, RLF, CEP350, GTF3C2, RBL2, RABEP1, RGS3, HNRNPF, EPC2, POLK, UPF2, KIF20B, EPB41L5, GAPVD1, NCOA3, PPP6R2, RIPK1, TMEM64, RANBP10, RPL12, PPP1CA, IQGAP1, CORO1B, AHCYL2,
TBL1X, DPYD, UBAP2, RPS6, NT5C3A, NSD2, ACLY, H3-3B, PRRC2B, UBL3, PPP1R15B, APRT, IPO9, ERC1, PPP4R3A, ATP2A2, TMPRSS4, ASH1L, PFN1, SRRM1, ZNF106, RCL1, COPE, JARID2, TBK1,
FANCD2, SPINT1, LLGL2, MAPK9, RPL30, UBE2G1, RPL13A, BCAS3, TET2, DAG1, GTF2IRD1, SPIRE1, WASL, EP400, VAPB, RPL36A, RPS18, BCAS4, HERC2, SLC50A1, ATP5PD, RNASE3, MYH9, PRKCA, SPINT2,
MED13, SAP30BP, SUMO1, PLEKHA7, MREG, INTS2, SENP6, AHCTF1, FOXO3, ZFHX3, ATRAID, MTHFD1L, GCC2, SRSF4, TUG1, PUS7, LRIG1, DHDDS, ANKS1A, TLK2, RAB11FIP1, SCARB2, PPP2R3C, PMEPA1, DHX32,
ZNF652, TTF2, GNGT1, OGT, CNOT10, RANBP17, LMNB1, NT5C2, TXNRD1, ACACA, NAA15, BCL2, EPB41L1, ZSWIM6, RASSF8, PTBP2, DOP1B, BRCA1, SLC71A2, TMEM165, KRT8, CTDSPL2, LRP10, CUX1, SS18L1,
CNOT2, ATXN2, PFDN4, SHLD2, NAV1, RSU1, STRBP, EEF1A2, CD63, PTGES3, PPDPF, TMED10, TPX2, KAZN, COIL, LITAF, RNF150, ACSL3, MPZ, ZNF431, CALCR, P4HA1, ZNF791, AVL9, SLC25A43,
GALNT10, GDI2, TMOD3, HM13, SQSTM1, RPS8, TAF1, LMBR1, ST8SIA4, ZCCHC7, ITGB1, ELOC, TPM4, FBXL18, RAD18, SERPINA2, ARHGEF12, HDAC8, PUM1, XPOT, SUMF2, WNK1, ELF2, PPIB, PCBP2,
ENO1, MKI67, RPLP1, CDK14, EML4, RALY, ASXL2, ZNF721, USP6NL, QKI, TNPO1, SULF2, ATXN7L1, PKP4, PI4KA, YWHAZ, GALNT3, CLPTM1, FER, RNF138, BTBD9, UNK, GRHL2, LMTK2, CYFIP1,
LARGE1, UBE4B, COMMD10, FHIT, STARD10, RBM15, CALU, BMP7, MYO16, RAB6A, ABCA2, WWOX, ABL1, CCNK, NUP214, GRB2, ZDHHC20, SRP54, SLAIN2, ABCC5, APPBP2, RPS15, POLR1A, ATAD2, TRPS1,
MYO5C, PRPSAP1, CUL2, ATXN2L, DIP2B, VDAC2, BRD8, PLOD2, SMURF1, LDLR, KDM2B, TCF12, PSD3, KDM6A, FANCM, NHP2, AGAP1, GATAD2A, SKP1, RBMX, PROC, ATP9A, GATAD2B, SMC6, NFIB,
SCAMP3, EEF2, ERBIN, SCD5, PPHLN1, HSPA5, PTPN3, ATG13, METTL15, RPS17, RPL38, STAG2, HIVEP2, RAB11FIP3, PRRT3, SRPK2, CUL3, NVL, DGKH, LRP1B, PAFAH1B1, AK1, VAV3, SNX5, RHPN2,
BBLN, SKA2, PLEKHA5, SCAI, SEPTIN6, SRGAP2, TAF15, UBE2D2, COX8A, NRCAM, TBC1D9, CHLSN, RPL35, HID1, DIPK2A, RAB10, VKORC1L1, AGO3, AGPAT2, PEAK1, TSPAN15, PIP5K1A, PITPNC1, PPP2R2A, POLR2A,
AUTS2, UBE3C, ESRP1, PDS5A, MON2, ZNF592, DIP2C, DENR, ENOSF1, TAPBP, TBC1D16, AKAP10, UIMC1, RCC1, RPL37, PSPC1, P4HB, MEF2A, MGAT5, DICER1, CPA6, ITCH, AGO2, SF3B3, ZMPSTE24,
POC1B, NPDC1, RUNX1, SCFD1, DHCR24, SACK1B, WAPL, SNX6, ETF1, ZC3H18, DYNC1H1, D2HGDH, JUP, TOP6BL, UBE2R2, VAMP2, UQCRC1, CENPP, CEP162, PPP4R1, ITFG1, MZT2B, FAF1, GTF2F1, NHSL1,
MBOAT7, KIF14, GNAQ, METTL16, B4GALT1, SMIM14, RBM6, MYO6, SFMBT2, ADCY1, ANAPC5, GPHN, HIF1A, RPS6KB1, CDH15, RPS11, MAP4K5, PCBP3, CUL4A, MED15, ADAMTS19, CCT3, RPS29, NCAPD3, RAP1A,
CNKSR3, RPL32, SF3B1, USP34, LMNA, COX6C, EPB41L2, G2E3, PDXK, MAP2K1, CDK5RAP2, COBLL1, ZNF248, MGAT4A, PALS1, TRIM33, FOXP1, CRK, TUBD1, DNPEP, CSTPP1, TAC4, HP1BP3, KIAA1671, CLIC4,
SCUBE2, TBCE, PBX3, RFX7, DSTN, POLR2I, NFATC2IP, IDH2, BRI3BP, RPS27A, TPI1, SIPA1L3, AGR2, GGA2, MSH2, GPATCH8, SLC20A2, DCTN2, MROH1, ORAI2, NR6A1, ETV6, HERC4, FIGN, BAG1,
PLEC, CLIP1, RPS12, RAB40C, CRIP2, ATG7, ZNF638, TXN2, VMP1, GFRA1, RAD51B, BRIP1, PDS5B, NUP210L, JMJD1C, TEAD1, HS6ST3, MECP2, MECOM, XPO1, ERBB3, RPRD2, ADAM15, NAP1L1, DNMT1,
ADARB1, PLXDC2, YWHAE, PTEN, UEVLD, TCF7L2, BSG, RTF2, TRPM7, FANCA, TMEM120B, RPL28, TNRC18, RPLP0, ZSWIM5, LIMK2, DNAJC1, YLPM1, NEK6, ITSN2, RPS2, SPTBN1, USP37, MAP4K3, ASPM,
TASP1, NUP98, NFATC2, FKBP4, ERGIC1, USP14, DAPK3, NCAPG2, RBM39, SPNS1, SPICE1, ARFGEF1, FRMD5, TNPO2, ANK3, ECPAS, NEMF, NHERF1, TBL1XR1, CTSH, CCSER1, PELP1, TMEM245, DLGAP4, ZFAND6
